# chlorpromazine-997

Organism: Homo sapiens
Source: Enrichr library Old CMAP
Set type: genes differentially expressed after treatment with a drug or compound
Resource: http://www.broadinstitute.org/cmap/

Up-regulated or higher (100):
- QSER1 (glutamine and serine rich 1)
- HTATSF1 (HIV-1 Tat specific factor 1)
- PKP3 (plakophilin 3)
- NAB2 (NGFI-A binding protein 2)
- NCKAP1 (NCK associated protein 1)
- KLHL25 (kelch like family member 25)
- RAB40C (RAB40C, member RAS oncogene family)
- PCNX1 (pecanex 1)
- PTPA (protein phosphatase 2 phosphatase activator)
- SMC1A (structural maintenance of chromosomes 1A)
- ID4 (inhibitor of DNA binding 4)
- LOC390998
- FAM184A (family with sequence similarity 184 member A)
- PPFIA3 (PPFI scaffold protein A3)
- RAB11B (RAB11B, member RAS oncogene family)
- ITGA3 (integrin subunit alpha 3)
- VAPB (VAMP associated protein B and C)
- ESR1 (estrogen receptor 1)
- TWF1 (twinfilin actin binding protein 1)
- SLC16A3 (solute carrier family 16 member 3)
- PHF20 (PHD finger protein 20)
- SPN (sialophorin)
- MTARC2 (mitochondrial amidoxime reducing component 2)
- ARHGAP10 (Rho GTPase activating protein 10)
- SMC4 (structural maintenance of chromosomes 4)
- TNFRSF10B (TNF receptor superfamily member 10b)
- CDH8 (cadherin 8)
- POLL (DNA polymerase lambda)
- SPSB1 (splA/ryanodine receptor domain and SOCS box containing 1)
- CNTN1 (contactin 1)
- ITPR1 (inositol 1,4,5-trisphosphate receptor type 1)
- PTCD1 (pentatricopeptide repeat domain 1)
- TMPRSS15 (transmembrane serine protease 15)
- DDX49 (DEAD-box helicase 49)
- GSTM4 (glutathione S-transferase mu 4)
- BMP1 (bone morphogenetic protein 1)
- LYRM9 (LYR motif containing 9)
- IPO8 (importin 8)
- CYLC1 (cylicin 1)
- SFTPB (surfactant protein B)
- RAB27B (RAB27B, member RAS oncogene family)
- LOC100289563
- ARHGEF16 (Rho guanine nucleotide exchange factor 16)
- LMAN1 (lectin, mannose binding 1)
- SUGP1 (SURP and G-patch domain containing 1)
- PGK1 (phosphoglycerate kinase 1)
- FSCN1 (fascin actin-bundling protein 1)
- EVA1B (eva-1 homolog B)
- HLCS (holocarboxylase synthetase)
- SLC24A1 (solute carrier family 24 member 1)
- TMC5 (transmembrane channel like 5)
- TAB1 (TGF-beta activated kinase 1 (MAP3K7) binding protein 1)
- IL17RA (interleukin 17 receptor A)
- SCLY (selenocysteine lyase)
- ZNF675 (zinc finger protein 675)
- EXO5 (exonuclease 5)
- ZNF862 (zinc finger protein 862)
- CCDC85C (coiled-coil domain containing 85C)
- SIDT2 (SID1 transmembrane family member 2)
- TIMP3 (TIMP metallopeptidase inhibitor 3)
- EHMT1 (euchromatic histone lysine methyltransferase 1)
- ARHGEF11 (Rho guanine nucleotide exchange factor 11)
- TENM4 (teneurin transmembrane protein 4)
- PASK (PAS domain containing serine/threonine kinase)
- PSD3 (pleckstrin and Sec7 domain containing 3)
- NRSN2 (neurensin 2)
- SCAND2P (SCAN domain containing 2 pseudogene)
- COPS8 (COP9 signalosome subunit 8)
- NIPAL2 (NIPA like domain containing 2)
- LOX (lysyl oxidase)
- MAP2 (microtubule associated protein 2)
- ALOX15 (arachidonate 15-lipoxygenase)
- IKBKE (inhibitor of nuclear factor kappa B kinase subunit epsilon)
- LOC285830
- BCAP29 (B cell receptor associated protein 29)
- VCPIP1 (valosin containing protein interacting protein 1)
- HLA-F (major histocompatibility complex, class I, F)
- H4C6 (H4 clustered histone 6)
- UPK3B (uroplakin 3B)
- PPP2R3A (protein phosphatase 2 regulatory subunit B''alpha)
- GM2A (ganglioside GM2 activator)
- SRR (serine racemase)
- BMP2K (BMP2 inducible kinase)
- ZZEF1 (zinc finger ZZ-type and EF-hand domain containing 1)
- AKT2 (AKT serine/threonine kinase 2)
- MCL1 (MCL1 apoptosis regulator, BCL2 family member)
- APOM (apolipoprotein M)
- C1QTNF3 (C1q and TNF related 3)
- GAN (gigaxonin)
- TMEM144 (transmembrane protein 144)
- PDK1 (pyruvate dehydrogenase kinase 1)
- NEFL (neurofilament light chain)
- TAF9B (TATA-box binding protein associated factor 9b)
- SKP2 (S-phase kinase associated protein 2)
- ZNF76 (zinc finger protein 76)
- ACVR1B (activin A receptor type 1B)
- GTF3C5 (general transcription factor IIIC subunit 5)
- ZFPL1 (zinc finger protein like 1)
- PREX2 (phosphatidylinositol-3,4,5-trisphosphate dependent Rac exchange factor 2)
- RMND5A (required for meiotic nuclear division 5 homolog A)

Down-regulated or lower (100):
- ZBTB48 (zinc finger and BTB domain containing 48)
- LRRC20 (leucine rich repeat containing 20)
- EMD (emerin)
- IP6K1 (inositol hexakisphosphate kinase 1)
- PER3 (period circadian regulator 3)
- IMPDH1 (inosine monophosphate dehydrogenase 1)
- SMG1 (SMG1 nonsense mediated mRNA decay associated PI3K related kinase)
- SALL2 (spalt like transcription factor 2)
- RPAP2 (RNA polymerase II associated protein 2)
- STARD5 (StAR related lipid transfer domain containing 5)
- MBIP (MAP3K12 binding inhibitory protein 1)
- SLC20A2 (solute carrier family 20 member 2)
- ASPSCR1 (ASPSCR1 tether for SLC2A4, UBX domain containing)
- LPXN (leupaxin)
- NKAIN1 (sodium/potassium transporting ATPase interacting 1)
- ENTPD5 (ectonucleoside triphosphate diphosphohydrolase 5)
- PPP1R13L (protein phosphatase 1 regulatory subunit 13 like)
- DYRK3 (dual specificity tyrosine phosphorylation regulated kinase 3)
- GMEB1 (glucocorticoid modulatory element binding protein 1)
- REPS2 (RALBP1 associated Eps domain containing 2)
- SIK1 (salt inducible kinase 1)
- REXO4 (RNA exonuclease 4)
- ZNF510 (zinc finger protein 510)
- FBXL4 (F-box and leucine rich repeat protein 4)
- RHOF (ras homolog family member F, filopodia associated)
- GJA1 (gap junction protein alpha 1)
- PROS1 (protein S)
- MT1H (metallothionein 1H)
- KCNMB3 (potassium calcium-activated channel subfamily M regulatory beta subunit 3)
- FPGS (folylpolyglutamate synthase)
- PARP16 (poly(ADP-ribose) polymerase family member 16)
- ZFP69B (ZFP69 zinc finger protein B)
- ADM (adrenomedullin)
- CCNE1 (cyclin E1)
- WDR18 (WD repeat domain 18)
- FAR2 (fatty acyl-CoA reductase 2)
- CLEC16A (C-type lectin domain containing 16A)
- CEP72 (centrosomal protein 72)
- TBC1D10B (TBC1 domain family member 10B)
- MINDY3 (MINDY lysine 48 deubiquitinase 3)
- ZCWPW1 (zinc finger CW-type and PWWP domain containing 1)
- NPM3 (nucleophosmin/nucleoplasmin 3)
- TIMM22 (translocase of inner mitochondrial membrane 22)
- EPHA2 (EPH receptor A2)
- CYP27B1 (cytochrome P450 family 27 subfamily B member 1)
- ZMAT5 (zinc finger matrin-type 5)
- LAMB3 (laminin subunit beta 3)
- CYP26A1 (cytochrome P450 family 26 subfamily A member 1)
- PODXL2 (podocalyxin like 2)
- CCNO (cyclin O)
- GARRE1 (granule associated Rac and RHOG effector 1)
- PARD6A (par-6 family cell polarity regulator alpha)
- FHIP2B (FHF complex subunit HOOK interacting protein 2B)
- STK16 (serine/threonine kinase 16)
- SEMA4D (semaphorin 4D)
- NOTCH1 (notch receptor 1)
- ZNF587 (zinc finger protein 587)
- PYCR3 (pyrroline-5-carboxylate reductase 3)
- SPHK1 (sphingosine kinase 1)
- MVD (mevalonate diphosphate decarboxylase)
- CYP1A1 (cytochrome P450 family 1 subfamily A member 1)
- ZNHIT2 (zinc finger HIT-type containing 2)
- LAMA3 (laminin subunit alpha 3)
- NECTIN2 (nectin cell adhesion molecule 2)
- FUT1 (fucosyltransferase 1 (H blood group))
- IGSF1 (immunoglobulin superfamily member 1)
- C11orf68 (chromosome 11 open reading frame 68)
- DRC4 (dynein regulatory complex subunit 4)
- TAF15 (TATA-box binding protein associated factor 15)
- PIGZ (phosphatidylinositol glycan anchor biosynthesis class Z (Gwada blood group))
- RGP1 (RGP1 partner of RAB6A GEF complex)
- CHST10 (carbohydrate sulfotransferase 10)
- BCL11B (BCL11 transcription factor B)
- ABCA5 (ATP binding cassette subfamily A member 5)
- PTPRU (protein tyrosine phosphatase receptor type U)
- UNC119 (unc-119 lipid binding chaperone)
- CLCN2 (chloride voltage-gated channel 2)
- WWC2 (WW and C2 domain containing 2)
- KCNK15 (potassium two pore domain channel subfamily K member 15)
- NDEL1 (nudE neurodevelopment protein 1 like 1)
- KLHL36 (kelch like family member 36)
- GATAD2A (GATA zinc finger domain containing 2A)
- HDAC3 (histone deacetylase 3)
- COQ8A (coenzyme Q8A)
- BRD9 (bromodomain containing 9)
- ALDOC (aldolase, fructose-bisphosphate C)
- PEX26 (peroxisomal biogenesis factor 26)
- PIK3R2 (phosphoinositide-3-kinase regulatory subunit 2)
- INF2 (inverted formin 2)
- KAT2A (lysine acetyltransferase 2A)
- COL9A2 (collagen type IX alpha 2 chain)
- GPATCH3 (G-patch domain containing 3)
- DNAJC17 (DnaJ heat shock protein family (Hsp40) member C17)
- CLUHP3 (CLUH pseudogene 3)
- TMEM120B (transmembrane protein 120B)
- UBE2NL (ubiquitin conjugating enzyme E2 N like (gene/pseudogene))
- DHDDS (dehydrodolichyl diphosphate synthase subunit)
- PLEKHB1 (pleckstrin homology domain containing B1)
- HEY2 (hes related family bHLH transcription factor with YRPW motif 2)
- ACOT8 (acyl-CoA thioesterase 8)
